Spectrum asd syndromes autism zebrafish, PMC6123572 (Table1)
Homo sapiens, Enrichr library Table Mining of CRISPR Studies

Study: PMC6123572
Set type: hits from tables of published CRISPR screens

Genes (10):
CHD7, CHD8, CNTNAP2, DYRK1A, FMR1, MECP2, SHANK3, SYNGAP1, TSC1, TSC2
